JTE-907
Homo sapiens, Enrichr library LINCS L1000 Chem Pert Consensus Sigs

Set type: genes differentially expressed after treatment with a drug or compound
Resource: https://maayanlab.cloud/sigcom-lincs/#/Download

Up-regulated or higher (246):
A2M, ACSL1, ACTA1, ACTC1, ADAMTS5, ADAT1, ADIRF, AK4, AKR1C3, AKR7A2, ALB, ALDOA, AMBP, ANO1, ANPEP, ANXA6, APOD, ARL3, ASNS, ASS1, ATP2A2, ATP8B1, BAG2, BEX1, BMPR1A,
CANX, CAV1, CBR3, CBS, CCNB1, CD14, CD40, CD86, CDC25B, CDCA4, CDKN2A, CFB, CFH, CKAP4, CKM, CLEC11A, COL3A1, CRABP2, CRELD2, DDIT4, DDR2, DDX21, DDX60, DEFB1, DIPK1A,
DLG5, DNAJC12, EDN3, EGLN3, EMX2, ENPP2, EPHB3, EPHX1, ESR1, FCGBP, FGF1, FGFR2, FHOD3, FLNC, FST, FXYD3, FZD1, FZD10, FZD2, GABRP, GAD1, GATM, GBP2, GC, GGH,
GJA1, GLUD1, GLUD2, GNLY, GPER1, GREB1, GREM1, GRIA2, GSDMB, HERPUD1, HHEX, HLA-B, HLA-C, HLA-F, HMGCS2, HPRT1, HSD17B2, HSPA13, ID3, IFI16, IFI27, IFI35, IFI44, IFI44L, IFIT1,
IFIT3, IGF1, IGFBP4, IGFBP5, INHBE, IRS1, ISG15, ITGB3BP, IVNS1ABP, KDELR3, KLHL41, KRT14, KRT23, KRT5, LDB3, LY96, MAGEA3, MAGEA6, MAN2A1, MANF, MARCKS, MATN2, MB, MDK, MME,
MMP7, MTERF3, MUC16, MX1, MX2, MXRA5, MYBPC1, MYL1, MYLK, MYOT, NCALD, NFASC, NLGN4X, NMRK1, NPDC1, NSD2, NT5E, NTRK2, OLFML3, ORM1, OXTR, P4HA1, P4HB, PAN2, PCNA,
PDGFRA, PDIA3, PDIA4, PDLIM5, PDZK1, PDZRN3, PEG3, PFKL, PFN2, PGAM1, PHGDH, PIP, PIR, PLAT, PLK1, PLPP3, PPARD, PPIC, PPP1R3C, PRDX2, PRDX4, PRUNE2, PSAT1, PSMB8, PSMB9,
PSMD4, PTN, PUDP, RAC2, RBBP8, RCAN1, RCAN2, RFC4, RGCC, RHOBTB3, RNF13, RTN2, S100A12, S100P, SCGB1D2, SCGB2A1, SCGB2A2, SCRG1, SDC2, SELENOP, SEMA5A, SERPINA1, SERPINA6, SERPINB2, SERPINI1,
SKAP2, SKP2, SLC2A10, SLC39A14, SLC39A4, SLC39A6, SLPI, SMC1A, SNAI2, SNAP25, SPARC, SPCS3, SPDEF, SPINK1, SPP1, SSPN, SSR4, STC1, SUPV3L1, SYNM, SYT1, TBC1D9B, TF, TFF3, TIMM17B,
TM9SF3, TMEM176B, TMEM47, TNNI1, TNNI2, TNNT1, TNS3, TOP2A, TPBG, TTC3, TTN, TWIST1, TXN, UBA1, UQCRQ, VEGFA, VGLL3, WLS, WNT5A, XPOT, ZIC1

Down-regulated or lower (248):
ICA1, HECA, RPS6KA4, DLX2, AEBP1, PIK3IP1, PRKCB, TMEM158, NOX1, TSPAN8, PPM1D, GNA15, GATA2, IL27RA, SPRY2, CCN2, RARRES2, RETREG1, CD200, FKBP5, THSD7A, MYO5C, TARP, MALL, MCL1,
PIK3CD, ALDH2, CARMIL1, SPTBN1, PELI2, GCH1, ACKR1, ARID4B, MCTP1, IRS2, CXCL2, PSMF1, RLF, CERS6, CAVIN2, SFRP4, USP7, RSF1, IL18, PI3, CORO1C, PRKAR2B, TLR4, REG1A, CXCL3,
MMP9, ZYX, PDE3B, S100A10, CCL19, TIPARP, MICAL2, GIMAP5, CD9, EPHA2, TMOD1, TRIM14, INPP4B, EZR, GPA33, COCH, AUTS2, AAMDC, KLHL26, RIPOR2, MERTK, IL7R, ELN, CD2, KDM5D,
VAMP8, GZMK, IL2RG, INPP5F, ATP9A, TM4SF1, CYCS, ZNF586, CAB39, TMPRSS11E, MAP3K5, ANXA3, SFTPB, SERPINE2, SLC15A2, CELF2, CASP2, ICAM1, ERG, LPIN1, ODC1, RPS4Y1, NR3C1, SRC, PPM1H,
TGFBR2, ZNF91, PLAC8, EMP3, CSGALNACT1, LXN, FOXJ3, NPTX2, NYNRIN, CCL20, OTULINL, TPSAB1, IFT88, CDH17, TRIP12, LDLRAD4, GPRC5A, FOSL1, SLC44A4, CLNS1A, CNOT4, PITPNC1, FOXC1, TFPI2, PRKCH,
GAL, ARHGAP15, CCDC88C, BCR, PLA1A, COG7, LPAR6, GATA6, FILIP1L, GEM, SIX3, IL6ST, CEACAM5, CXCL8, CEACAM6, LEFTY1, TGM2, LTB, AGR2, NR2F1, ADORA2B, APOC1, GADD45B, CALML4, OSBPL10,
CEBPZ, FBLN5, ATP8A1, UVRAG, LTA4H, FYB1, GIMAP6, SCGB1A1, SHB, GNAI1, CGA, LTBP2, EMP2, ITGA6, GSPT2, SORL1, HLA-DQA1, CHPT1, P2RY14, SPON1, CCR2, SCAF8, DDX3Y, UNC13B, TNFAIP3,
F2RL1, AXL, STK39, NUDT4, BTG2, MREG, PRSS3, PHACTR1, CCL21, ALDH3A2, ANOS1, TPD52L1, MMP1, RELB, PMP22, BAZ2B, SYNPO, MTUS1, ALDH1A1, TPSB2, CDK19, COMP, CHIC2, STK10, SMAD3,
MYO1B, ADGRE1, EIF1AY, TNFRSF21, CXCL1, CD55, SPINK2, FAR2, GAS7, TMC5, R3HDM4, CUL3, NARS2, SERPINB9, ALDH1A3, AREG, SLC12A2, MAP7, DDX42, PER2, CD96, GAB2, MYB, DCK, DCBLD2,
IKZF1, PAK1, IER3, MSMB, CARHSP1, MGRN1, NIPA2, CDC42, SELE, RFTN1, DACH1, RERE, FCER1A, RAB11FIP1, CPA3, SPOCK1, STAT3, DNMT3A, CD84, GSPT1, FOSB, PGC, SESN1
